Organism: Homo sapiens
Source: Enrichr library LINCS L1000 Chem Pert
Set type: genes differentially expressed after treatment with a drug or compound
Resource: https://clue.io/

Up-regulated or higher (21):
APOE, H4C4, CEP104, PPP2R5D, NUBP2, LPGAT1, EP400, NAXD, ERG28, HESX1, ABL1, DSG2, MSH6, ALMS1, ADH5, SORBS3, CDK2, TMEM230, AAGAB, DOCK9, DNAJC9

Down-regulated or lower (15):
- AQP1 (aquaporin 1 (Colton blood group))
- BNIP3 (BCL2 interacting protein 3)
- BRD3OS (BRD3 opposite strand)
- CD320 (CD320 molecule)
- CGA (glycoprotein hormones, alpha polypeptide)
- CHD3 (chromodomain helicase DNA binding protein 3)
- DSP (desmoplakin)
- ELK4 (ETS transcription factor ELK4)
- FZD1 (frizzled class receptor 1)
- IGFBP1 (insulin like growth factor binding protein 1)
- IMPDH1 (inosine monophosphate dehydrogenase 1)
- MCUR1 (mitochondrial calcium uniporter regulator 1)
- MVB12B (multivesicular body subunit 12B)
- NPY (neuropeptide Y)
- WASHC3 (WASH complex subunit 3)

Gene list: CPC005 VCAP 24H-tetrindole mesylate-10.0
